# Small-Molecule Brachyury Chordoma Rnaseq Sgrna GSE121845 1

Organism: Homo sapiens
Source: Enrichr library RNAseq Automatic GEO Signatures Human
Set type: genes differentially expressed between conditions of a GEO RNA-seq study

Up-regulated or higher (250):
ZNF45, CHL1, OLFM2, COLGALT2, INPP5D, RNF144B, YPEL2, RAP2B, EPHB1, CDH11, TNNC1, TGM1, SPG21, TYMS, OPRD1, HASPIN, EDEM1, NFATC2, SKP2, PTCH1, GFRA1, ZNF780A, NFKBIE, SAMD5, NALF2,
GSG1L, DDIT4L, GAS7, ITIH6, STX11, DHRS3, PER1, ZC3H7A, HIVEP3, LRATD2, RPL39L, KRT80, TNFRSF19, PKP2, B3GNT5, WDR83, ABLIM1, OXTR, XYLT1, INSL4, RCC2, PTK2B, KLHL7, SLC7A2, LZTS1,
ACSL6, CLMN, ATP9A, ADGRD1, COL9A1, SPP1, ADAM19, ZP4, ALPP, OAS1, ZNF367, TMEM70, KRT8, RHOBTB3, FZD4, DOC2B, HPCAL4, TMEM106C, APOBEC3B, RARRES2, SEMA6A, UCP2, ACAN, KCNQ3, IFFO2,
NCK2, GSAP, HMGB2, PDGFB, TEX2, KLF10, SLC35F3, GADD45G, RGS2, KLF5, SFMBT2, TMEM100, CAVIN2, NUAK1, CADPS2, FRMPD1, SRGN, LGALS3, MAT1A, ZNF699, SHROOM2, GAL3ST4, SCARA5, C1QTNF3, TCF19,
TUNAR, CCDC3, KRT19, SLC2A1, CHGA, NEDD9, LGALSL, KANK3, PCSK5, ISG20, CD83, TCHH, ADARB1, CDH4, LRATD1, MRGPRX4, MYRIP, PRICKLE1, FAM135B, ECRG4, CDC6, EHD3, ATP6V1B2, PPP1R14C, SHF,
ZFP30, ABCB1, C1orf21, STXBP6, ASF1B, ALCAM, MBP, TSPAN7, CPA2, ANXA8L1, HUNK, RGMA, EPHA4, SAV1, NOCT, SNX18, ALX4, PPL, E2F7, FBL, GALNT3, PDLIM1, MYBL2, TMEM139, TERT,
ESYT2, DHRS2, MRGPRX3, ZNF385B, CHST4, NOS1AP, RHOB, NANOS1, NR1D1, ADAMTS17, RAB20, LOXL4, LRRC8C, PEG3, DTL, ANKRD2, ANXA8, SLC25A25, RASSF2, PDHB, LINC02572, ANKS1A, GDA, MMP10, TBXT,
MMP19, SLC9A6, PLSCR1, AKR1B10, RASGEF1C, PLXNA2, MFGE8, ST3GAL1, RGS16, USP2, CTD-2311M21.2, TSPAN12, TMEM97, KIAA1217, ZNF714, SFRP1, TMEM108, KRT18, MYH15, KCNH6, GABRA2, PAPSS1, WWP2, PAPSS2, PCSK6,
SLC9A2, ZNF503, PDE3B, COL17A1, ADAMTS9, DNAJB5, SPTLC3, LAMA4, LGR5, HR, SRGAP2C, RAB17, GRPR, ABCG2, CD99P1, GPER1, FOXA1, GPRIN3, SLC4A11, ITGB2, CCDC141, GINS1, SLC20A2, PTPRT, TRIL,
LMNB1, GAS1, LPL, WIPF3, MIA, PER2, KREMEN1, SOX9, TMEM163, RP11-492D6.3, HAPLN1, CD300LB, PPM1D, CX3CL1, HAPLN3, PPP1R3B, PLEKHA7, ALOXE3, EHD4, GLRA3, FGD3, COL26A1, EGR1, SCUBE1, DLL1

Down-regulated or lower (250):
ANKZF1, ADA, MTRNR2L8, MAPK13, SEMA3C, ARL4C, TP53INP2, WNK1, FTH1, KLF7, ZNF432, ZSCAN31, CD59, GPR155, NABP1, RAB27B, RRP12, GALNT2, CORO1C, LMO3, UGCG, FBXW10B, TUBB3, NR2F1, NCEH1,
DNER, KCNB1, TUBA1A, CSGALNACT1, DCBLD2, PGM2L1, KRT81, FER1L4, PALMD, AKR1C1, ITPR1, GALNS, TPCN1, AC005682.6, ARRDC3, RBM3, KRT34, HERC4, GSN, RASA1, LTBP2, MOK, RAET1G, H2BC21, B4GALT1,
ACKR3, SAMD11, PRDM1, FTL, MYBL1, KRTAP2-3, SPOCK1, HMGA2, CTSL, VMP1, RP11-456N14.6, MT-CYB, LURAP1L, BPGM, MEGF6, TUBA4A, ADGRG1, DLX4, MRNIP, APLP2, HEATR5B, IGFBP3, IL1R1, PLOD2, SMAD7,
DLX3, ABLIM3, WIPI1, AK5, NAV1, AP000769.1, SH2D4A, CEP250, KRTAP1-5, PMEPA1, BMP1, THBS1, SLC5A3, AHNAK2, MYO1B, SLC16A2, KDM3A, FGFRL1, GREM1, MN1, ERCC6, CLSTN2, ANKRD1, PBXIP1, SERPINE2,
GALNT7, PGRMC2, ACAD10, SHISA2, APCDD1L, DGKD, OSR1, RFTN1, CYB561A3, PCMTD2, TSPAN10, DLX5, IGFBP5, GOLGA8B, ANKHD1-EIF4EBP3, USP9Y, ATP8B1, PSAP, ANK2, CYP1B1, LHFPL2, UQCC1, WNT5B, CPNE7, CMKLR2,
TGFBI, WDFY2, UACA, HMOX1, AOPEP, AC004231.7, ACTBL2, TRIM58, RSRP1, P3H2, DAB2, LPCAT2, ARHGEF16, DOCK10, MAP1B, HEG1, NFASC, STX1A, TBX3, CCBE1, ASPH, CTSB, INHBA, STEAP3, PIGG,
FCHSD1, MMP14, CCDC40, DUSP1, C1S, SELPLG, PORCN, ULBP2, ADAM12, TRIM52, UNC13A, SERPINE1, RP4-800G7.2, PLEKHO1, NTN4, RASD2, SLC2A3, NEK10, SMAD6, NNMT, JUN, UAP1, PSD3, GGT8P, SYNM,
FASTKD1, ADAMTS14, SVIL, QSOX1, CIITA, ALDH3A2, PHLDB2, LIF, GSDME, NT5E, EIF6, ERBIN, ABCC3, ZFP36L1, COL1A1, TLN2, CEACAM19, AHSA2P, ABCC1, DNHD1, EPHX1, HHIPL2, CCDC80, CYP1A1, GOLGA8A,
PSG1, P4HA3, ITGB3, AMIGO2, RAB13, BMF, PFKP, ANKRD29, PALM2AKAP2, CCNL2, CALCOCO1, IFT20, CHST2, EBP, LENG8, RNF215, CCN5, ABCC5, MTRNR2L1, PINK1, MMP2, CASP4, MT-CO3, ID2, DLG1,
TRIB1, SSH1, AHR, NBPF8, FMNL2, AOX1, GRB10, MEF2A, L1CAM, SOX4, MAGED4B, RP13-104F24.1, KYNU, ADRB2, SLC9A7, PLEKHG4, PRKCA, G6PD, MTRNR2L12, FJX1, PTPRJ, FADS3, FAM107B, IL7R, P2RX7

Study: GSE121845
